Organism: Homo sapiens
Source: Enrichr library LINCS L1000 Chem Pert
Set type: genes differentially expressed after treatment with a drug or compound
Resource: https://clue.io/

Up-regulated or higher (65):
- AAK1 (AP2 associated kinase 1)
- ACTB (actin beta)
- ACVR1B (activin A receptor type 1B)
- ADCY1 (adenylate cyclase 1)
- ANGPT2 (angiopoietin 2)
- ARHGAP32 (Rho GTPase activating protein 32)
- ARHGAP33 (Rho GTPase activating protein 33)
- ARID4B (AT-rich interaction domain 4B)
- ATN1 (atrophin 1)
- BCAR3 (BCAR3 adaptor protein, NSP family member)
- CAPZB (capping actin protein of muscle Z-line subunit beta)
- CCL2 (C-C motif chemokine ligand 2)
- CEP104 (centrosomal protein 104)
- CHIC2 (cysteine rich hydrophobic domain 2)
- DENND3 (DENN domain containing 3)
- DIMT1 (DIM1 rRNA methyltransferase and ribosome maturation factor)
- DNMT1 (DNA methyltransferase 1)
- DNTTIP2 (deoxynucleotidyltransferase terminal interacting protein 2)
- DUSP6 (dual specificity phosphatase 6)
- EIF4B (eukaryotic translation initiation factor 4B)
- EIF5A (eukaryotic translation initiation factor 5A)
- FASTKD5 (FASTK mitochondrial RNA regulator 5)
- FBXO5 (F-box protein 5)
- FPGS (folylpolyglutamate synthase)
- GSN (gelsolin)
- HAX1 (HCLS1 associated protein X-1)
- HBB (hemoglobin subunit beta)
- HNRNPA3 (heterogeneous nuclear ribonucleoprotein A3)
- HSPH1 (heat shock protein family H (Hsp110) member 1)
- HUNK (hormonally up-regulated Neu-associated kinase)
- HUS1 (HUS1 checkpoint clamp component)
- ID4 (inhibitor of DNA binding 4)
- IER3IP1 (immediate early response 3 interacting protein 1)
- IGF1R (insulin like growth factor 1 receptor)
- IGHM (immunoglobulin heavy constant mu)
- IL13RA1 (interleukin 13 receptor subunit alpha 1)
- IL22RA1 (interleukin 22 receptor subunit alpha 1)
- ITPR1 (inositol 1,4,5-trisphosphate receptor type 1)
- JUN (Jun proto-oncogene, AP-1 transcription factor subunit)
- KRAS (KRas proto-oncogene, GTPase)
- LEPR (leptin receptor)
- LILRB3 (leukocyte immunoglobulin like receptor B3)
- LMO4 (LIM domain only 4)
- MAP4K5 (mitogen-activated protein kinase kinase kinase kinase 5)
- MSX1 (msh homeobox 1)
- NUDT18 (nudix hydrolase 18)
- PDE4DIP (phosphodiesterase 4D interacting protein)
- PNOC (prepronociceptin)
- PPFIBP2 (PPFIB scaffold protein 2)
- PPP1R12B (protein phosphatase 1 regulatory subunit 12B)
- PPP1R9A (protein phosphatase 1 regulatory subunit 9A)
- PRPF18 (pre-mRNA processing factor 18)
- PRR14 (proline rich 14)
- PTPN22 (protein tyrosine phosphatase non-receptor type 22)
- RADX (RPA1 related single stranded DNA binding protein, X-linked)
- SFRP1 (secreted frizzled related protein 1)
- ST8SIA3 (ST8 alpha-N-acetyl-neuraminide alpha-2,8-sialyltransferase 3)
- STX1A (syntaxin 1A)
- TCF12 (transcription factor 12)
- TEX10 (testis expressed 10)
- WASHC3 (WASH complex subunit 3)
- WSB1 (WD repeat and SOCS box containing 1)
- ZNF821 (zinc finger protein 821)
- ZNF83 (zinc finger protein 83)
- ZNF862 (zinc finger protein 862)

Down-regulated or lower (31):
- AGL (amylo-alpha-1,6-glucosidase and 4-alpha-glucanotransferase)
- ARL4D (ARF like GTPase 4D)
- ASGR2 (asialoglycoprotein receptor 2)
- BCLAF1 (BCL2 associated transcription factor 1)
- BMP7 (bone morphogenetic protein 7)
- CALCRL (calcitonin receptor like receptor)
- CD164 (CD164 molecule)
- CDC14B (cell division cycle 14B)
- CENPS (centromere protein S)
- CEP135 (centrosomal protein 135)
- CHRNG (cholinergic receptor nicotinic gamma subunit)
- COPZ2 (coat protein complex I subunit zeta 2)
- DLEC1 (DLEC1 cilia and flagella associated protein)
- DOCK9 (dedicator of cytokinesis 9)
- EDEM3 (ER degradation enhancing alpha-mannosidase like protein 3)
- ENPP1 (ectonucleotide pyrophosphatase/phosphodiesterase 1)
- EPHA3 (EPH receptor A3)
- FERMT2 (FERM domain containing kindlin 2)
- FMO2 (flavin containing dimethylaniline monoxygenase 2)
- FN1 (fibronectin 1)
- FRZB (frizzled related protein)
- GPD2 (glycerol-3-phosphate dehydrogenase 2)
- GTF2E2 (general transcription factor IIE subunit 2)
- GYPA (glycophorin A (MNS blood group))
- HSP90B1 (heat shock protein 90 beta family member 1)
- ITM2B (integral membrane protein 2B)
- NOTCH1 (notch receptor 1)
- PLEKHH3 (pleckstrin homology, MyTH4 and FERM domain containing H3)
- PPWD1 (peptidylprolyl isomerase domain and WD repeat containing 1)
- SMYD3 (SET and MYND domain containing 3)
- XBP1 (X-box binding protein 1)

Gene list: CPC020 HA1E 6H-BRD-K02123250-10.0
